Set: CPC018 A549 24H-palda-10.0
Species: Homo sapiens
Database: Enrichr library LINCS L1000 Chem Pert
Set type: genes differentially expressed after treatment with a drug or compound
Resource: https://clue.io/

Up-regulated or higher (128):
KCNQ2, MIS18A, REEP4, ADCK2, MLNR, PLXNB2, KIF15, CAPRIN1, PPP6R1, KCNF1, LGR4, DBP, PTK2B, HACL2, ZNF33B, PRDM10, IFNA14, LMO4, RTN3, ITGB5, CAD, KRIT1, IL16, MTMR1, MAGOHB,
LHCGR, PNLIPRP2, PRDM16, NTRK2, TAF4, PRDX3, BICD2, JUN, MARS1, SOS2, OGFRL1, CXCR4, IER3IP1, BAZ2A, PRR16, ITPR1, KDR, RREB1, RELB, PKLR, CEP104, NPAS2, MRM1, DNAJC6, OTOF,
ARHGAP19, NRF1, NRG1, CYP2A7P1, FSD1, KERA, JMJD7, FBXO24, PSG1, MVB12B, PGAM1, IL12A, CGA, NPBWR2, PRLR, TAF6, VIPAS39, MYCBP2, HNRNPR, GOLT1B, ID3, SHTN1, NPM1, ALOX5AP, STUB1,
NPRL3, NCAPD2, TGM2, ITGA4, PRNP, PTGES, ATP1B1, LIG3, CYP2E1, TMEM161A, TBC1D1, TCP11L1, HNRNPA3, NPEPL1, MPP3, CBLL1, PTGDR, APOOL, TOR1AIP1, NR4A2, LEPR, RPA1, ID4, GABPB1, IGSF3,
NEUROD6, PRR14, ARHGAP22, DTX2, SYTL2, TAX1BP1, ULK2, MBNL1, HMOX1, PCLAF, BNIP3, ADCY9, OR10J1, KIF17, ATP6V0A1, FAM234B, FGA, HUNK, LMX1B, CDC14A, LOX, BRD3OS, TM9SF1, HUS1, MAPK1IP1L,
USP1, COL4A3, CCDC91

Down-regulated or lower (66):
AASDHPPT, ADAT1, ADGRB3, ADM, ALDH6A1, AP1M2, ARHGEF4, ARMH3, ART1, ARTN, ASIC2, ATG9A, B3GALT1, BAHD1, BMP1, BMP6, BMPR1B, CASP2, CASP3, CCDC33, CCHCR1, CD47, CDK10, CDKN1C, CENPI,
CEP83, CHD3, CIB2, CREB3L1, DAXX, DNAJC4, DSP, EAPP, EHD1, EIF1AX, ELK4, ERG, ESS2, EVA1B, FBN1, FMO2, GAP43, GCAT, GDI2, GHRHR, GPATCH8, HCG26, HNRNPH2, MAN2B1, MISP,
MRPL24, NMT1, NOP14-AS1, NUP93, PIK3R3, PIN1, QTMAN, RAD9A, SATB1, SFN, SLC5A6, TIPARP, TNFRSF4, TSPAN6, USP14, WDR26
